Organism: Homo sapiens
Source: Enrichr library RNAseq Automatic GEO Signatures Human
Set type: genes differentially expressed between conditions of a GEO RNA-seq study

Up-regulated or higher (250):
ABHD11, AC007969.5, AC016739.2, ADAMTS8, ADD2, APH1A, AQP3, AQP9, ASIC2, ASMTL, ATG16L1, BAD, BCR, C12orf57, C1QTNF4, CADM4, CAPZB, CCER2, CCL27, CDH4, CDR1, CEACAM7, CES1, CES2, CFD,
CH17-13I23.3, CHCHD6, CHGA, CHMP4A, CITED4, CNPY3, CPXM2, CRABP1, CTA-351J1.1, CTD-2576F9.1, CUEDC2, CUTA, DEXI, DLK1, DMTN, DPP7, DRGX, DYNLRB1, EDF1, EEF1A1P19, EEF1A1P5, EEF1G, EIF3G, EIF4A1P4, EIF5AL1,
ELANE, ETV7, EXOSC5, EXOSC7, FBL, FIBP, FTH1P16, GRK6, HAS1, HBA1, HLA-DQB2, HSD17B8, IGHA1, IGHA2, IGHG2, IGHG3, IGHM, IGHV1-18, IGHV1-2, IGHV3-21, IGHV3-23, IGHV3-30, IGHV3-33, IGHV3-7, IGHV4-39,
IGHV4-59, IGHV5-51, IGKC, IGKV1-12, IGKV1-17, IGKV1-33, IGKV1-5, IGKV1-9, IGKV1D-39, IGKV2-28, IGKV3-11, IGKV3-15, IGKV3-20, IGKV4-1, IGLC1, IGLC2, IGLC3, IGLL5, IGLV1-40, IGLV1-44, IGLV1-47, IGLV1-51, IGLV2-11, IGLV2-14, IGLV2-23,
IGLV2-8, IGLV3-1, IGLV3-19, IGLV3-21, IGLV3-25, IL34, IL37, INPP1, JCHAIN, KCNC1, KCNK13, KCTD17, KDSR, KRT77, KRTCAP3, LAMTOR4, LAPTM4A, LAPTM4B, LCE1E, LCE5A, LITAF, LRRC4B, LSP1, MAB21L1, MACROD1,
MAP3K14, MARCHF4, MIR1199, MTCH1, MTCO1P40, MTCO3P22, MYG1, NBDY, NBL1, NDUFA13, NDUFAF3, NGEF, NOC2LP1, NPFFR2, NR1H2, NSMCE1, NTSR1, OGN, ORAI1, PAAF1, PCIF1, PELI3, PKNOX2, PLEKHG6, PLP2,
PNMA8B, POMGNT1, POMGNT2, PRAF2, PRELID1P1, PRKACA, PRR5, PRRX2, PRUNE1, PTMAP2, PTMS, PTPRU, PTRH1, RAB34, RARA, RNF167, RNF5, RP11-464D20.2, RP11-564A8.4, RP11-627K11.1, RP11-64K7.1, RP11-665C16.9, RP11-889L3.4, RP11-98L5.5, RPA2,
RPL10AP6, RPL13, RPL13AP7, RPL13P12, RPL18A, RPL19P20, RPL4P5, RPL4P6, RPL7AP30, RPL8, RPL9P7, RPS15, RPS2, RPS28P7, RPS4X, RPS4XP22, RPS5, RPSAP12, RPSAP63, RTF2, RTN4RL1, RTN4RL2, SECTM1, SH3KBP1, SLC48A1,
SNRPN, SORCS1, SORD2P, SP9, SPCS2P4, SPG21, STMN3, STUB1, SUMO2P1, SYNJ2BP-COX16, TAFA5, TAGLN2P1, TBC1D22A, TBX5, TCEAL2, TCEAL3, THAP4, THAP7, THSD4, TLE5, TMEM121, TMEM147, TMEM200C, TMEM205, TMEM223,
TMEM278, TMSB4XP6, TNFRSF1A, TOP1MT, TRIR, UBE2Q1, UBOX5, UGT3A2, USP11, USP27X, VILL, VPS28, WIF1, WNT5B, YBX3, YWHAZP3, ZDHHC14, ZNF385B, ZNF48, ZNF536, ZNF671, ZNF768, ZNF865, ZNF875, ZSCAN18

Down-regulated or lower (250):
AC024560.3, AC097374.2, ACAP2, ADAM32, ADGRL2, AF011889.5, AKAP9, AL354822.1, ALS2CL, ANKLE1, ANKRD26, AP000347.2, ARFGEF1, ATOSA, ATP8B1, BLTP1, BMS1P2, BOD1L1, BROX, CASP8AP2, CCAR1, CCDC112, CCDC144BP, CCDC152, CCDC169,
CCDC18, CCDC186, CCDC30, CCDC88A, CCNL2, CCNT2, CCT6A2P, CCT6A3P, CD36, CD58, CDHR2, CDS1, CENPS, CEP112, CEP152, CEP290, CHML, CLEC2B, CLK4, CLTCL1, CMC1, CNTLN, COMMD8, COX7B, CPLANE1,
CPT1B, CSPG4P12, CSTA, CTCFL, CWH43, CYB5R4, DBI, DENND1B, DGKI, DIAPH2, DIP2A, DMXL2, DNAAF9, DNASE1, DNHD1, DNM1P47, DOCK3, DYRK2, EEA1, ELAVL2, ELOVL4, ENOSF1, EP400P1, ERVW-1, FABP5,
FABP5P7, FAM106A, FAM149B1, FAM151B, FAM156A, FAM204A, FAM228B, FAT1, FBXO15, FBXO45, FBXW12, FCHO2, FCRL5, FGD4, FIGNL1, FRG1CP, FSD1L, GABPA, GCC2, GGCT, GJB6, GJD4, GOLGA4, GOLGA6L5P, GOLGA8A,
GOLGB1, GUCY1A2, HACD1, HAUS3, HERC2P2, HOOK1, IFT20, IFT81, INA, INHA, INO80D, INTS6L, ITGA10, ITGAE, ITGB3BP, ITGB8, KAT2B, KATNAL2, KCNIP2, KIF27, KLHL11, KLHL2, KRT6B, LAMTOR3, LARP7,
LCOR, LDHAL6A, LENG8, LIN7A, LPAL2, LRRC74B, LYPLA1, MALT1, MAP9, ME1, MPHOSPH9, MSH3, MTO1, MYO5A, MYSM1, N4BP2, NBEAL1, NBPF10, NDUFB3, NOX5, NR2C1, NR2C2, NWD2, ODF2L, PDCD10,
PDP1, PFDN4, POMK, PON2, PRP4K, PRPF39, RAP2A, RAPGEF5, RASEF, RB1CC1, RBIS, RBM41, RECQL, RGL4, RNF152, ROCK1, RP11-206L10.2, RP11-211G3.2, RP11-544M22.13, RP13-104F24.3, RP4-669L17.8, RPL22L1, RSPH3, RUFY2, SANBR,
SEMA3C, SEPTIN14, SGO2, SHISA9, SIM1, SIX1, SKIL, SLC2A9, SLC30A4, SLC35D2, SMC2, SMC4, SMIM20, SNX13, SPTBN5, SREBF1, SRSF11, ST8SIA5, STON2, SUSD1, SUSD5, TANK, TAOK1, TBC1D23, TBC1D29P,
TBC1D3B, TCEAL9, TDRD6, TENM2, TEX9, TMC2, TMEM135, TMEM184A, TOM1L1, TP53I3, TP53INP1, TPR, TRAPPC6B, TRIQK, TSNAXIP1, TTC39B, TUSC3, U2AF1, UACA, UBE2Q2P1, UGGT2, USP15, USP16, USP28, USP35,
VGLL1, VPS13A, WASH5P, WASHC4, WASL, WDFY3, WDR27, XRCC2, XRCC4, ZBED11, ZBED6, ZBTB1, ZDHHC13, ZDHHC21, ZDHHC6, ZGLP1, ZNF100, ZNF277, ZNF354A, ZNF596, ZNF664, ZNF69, ZNF92, ZNG1C, ZSCAN30

Set: Transmitted Aryl Hydrocarbon Severity GSE47944 1
Study: GSE47944
